Gene list: Simotinib_CHP-212
Species: Homo sapiens
Database: Harmonizome dataset Tahoe Therapeutics Tahoe 100M Perturbation Atlas
Description: Simotinib perturbation in CHP-212 cell line (Tahoe Therapeutics)
Set type: drug perturbation
Association: gene-drug perturbation associations by differential expression of gene following drug perturbation
Measurement: gene expression by RNA-seq

Increased expression (100):
- DDX1 (DEAD-box helicase 1)
- FAM13A (family with sequence similarity 13 member A)
- MEIS2 (Meis homeobox 2)
- NAMPT (nicotinamide phosphoribosyltransferase)
- RBPJ (recombination signal binding protein for immunoglobulin kappa J region)
- HELZ (helicase with zinc finger)
- NPEPPS (aminopeptidase puromycin sensitive)
- ZNF292 (zinc finger protein 292)
- FNBP1 (formin binding protein 1)
- TOP2A (DNA topoisomerase II alpha)
- HSP90AB1 (heat shock protein 90 alpha family class B member 1)
- ITPRID2 (ITPR interacting domain containing 2)
- GNA13 (G protein subunit alpha 13)
- MEF2A (myocyte enhancer factor 2A)
- CDH10 (cadherin 10)
- SCN9A (sodium voltage-gated channel alpha subunit 9)
- SOS1 (SOS Ras/Rac guanine nucleotide exchange factor 1)
- MAP1B (microtubule associated protein 1B)
- PKM (pyruvate kinase M1/2)
- OGA (O-GlcNAcase)
- GBE1 (1,4-alpha-glucan branching enzyme 1)
- WDR45B (WD repeat domain 45B)
- KDM3A (lysine demethylase 3A)
- MAP3K1 (mitogen-activated protein kinase kinase kinase 1)
- KMT2E (lysine methyltransferase 2E (inactive))
- DTNA (dystrobrevin alpha)
- CD36 (CD36 molecule (CD36 blood group))
- UBR5 (ubiquitin protein ligase E3 component n-recognin 5)
- PCBP2 (poly(rC) binding protein 2)
- TNKS (tankyrase)
- MARCHF6 (membrane associated ring-CH-type finger 6)
- ADGRG6 (adhesion G protein-coupled receptor G6)
- NFAT5 (nuclear factor of activated T cells 5)
- WAC (WW domain containing adaptor with coiled-coil)
- EGLN1 (egl-9 family hypoxia inducible factor 1)
- LPIN1 (lipin 1)
- RNF145 (ring finger protein 145)
- USP3 (ubiquitin specific peptidase 3)
- AHCTF1 (AT-hook containing transcription factor 1)
- ATP2B1 (ATPase plasma membrane Ca2+ transporting 1)
- SETD5 (SET domain containing 5)
- DDIT4 (DNA damage inducible transcript 4)
- INSIG2 (insulin induced gene 2)
- ZNF148 (zinc finger protein 148)
- TENT5A (terminal nucleotidyltransferase 5A)
- NUP58 (nucleoporin 58)
- RFX7 (regulatory factor X7)
- NBAS (NBAS subunit of NRZ tethering complex)
- DENND4C (DENN domain containing 4C)
- RARA (retinoic acid receptor alpha)
- NDRG1 (N-myc downstream regulated 1)
- NEK7 (NIMA related kinase 7)
- BCKDHB (branched chain keto acid dehydrogenase E1 subunit beta)
- PTEN (phosphatase and tensin homolog)
- PDK3 (pyruvate dehydrogenase kinase 3)
- EYA1 (EYA transcriptional coactivator and phosphatase 1)
- XPO1 (exportin 1)
- PUM2 (pumilio RNA binding family member 2)
- DSCAM (DS cell adhesion molecule)
- BCAT1 (branched chain amino acid transaminase 1)
- LCORL (ligand dependent nuclear receptor corepressor like)
- SBF2 (SET binding factor 2)
- LGR5 (leucine rich repeat containing G protein-coupled receptor 5)
- RNF150 (ring finger protein 150)
- GARS1 (glycyl-tRNA synthetase 1)
- PDE8A (phosphodiesterase 8A)
- ADAM9 (ADAM metallopeptidase domain 9)
- YTHDC1 (YTH N6-methyladenosine RNA binding protein C1)
- PGK1 (phosphoglycerate kinase 1)
- PHLDA1 (pleckstrin homology like domain family A member 1)
- SOX9 (SRY-box transcription factor 9)
- ECT2 (epithelial cell transforming 2)
- PFKFB4 (6-phosphofructo-2-kinase/fructose-2,6-biphosphatase 4)
- BRWD1 (bromodomain and WD repeat domain containing 1)
- CENPF (centromere protein F)
- NUFIP2 (nuclear FMR1 interacting protein 2)
- GOLGA4 (golgin A4)
- TOB1 (transducer of ERBB2, 1)
- PSME4 (proteasome activator subunit 4)
- CTDSPL2 (CTD small phosphatase like 2)
- MMAB (metabolism of cobalamin associated B)
- PPP2R2A (protein phosphatase 2 regulatory subunit Balpha)
- CHD1 (chromodomain helicase DNA binding protein 1)
- BHLHE40 (basic helix-loop-helix family member e40)
- AKT3 (AKT serine/threonine kinase 3)
- ESYT2 (extended synaptotagmin 2)
- SUCO (SUN domain containing ossification factor)
- P4HA1 (prolyl 4-hydroxylase subunit alpha 1)
- TAF1D (TATA-box binding protein associated factor, RNA polymerase I subunit D)
- ARRDC3 (arrestin domain containing 3)
- MLLT10 (MLLT10 histone lysine methyltransferase DOT1L cofactor)
- KCTD3 (potassium channel tetramerization domain containing 3)
- NFE2L1 (NFE2 like bZIP transcription factor 1)
- FOXO3 (forkhead box O3)
- USPL1 (ubiquitin specific peptidase like 1)
- AGFG1 (ArfGAP with FG repeats 1)
- HSPD1 (heat shock protein family D (Hsp60) member 1)
- GPCPD1 (glycerophosphocholine phosphodiesterase 1)
- CDC27 (cell division cycle 27)
- RAB21 (RAB21, member RAS oncogene family)

Decreased expression (100):
- NRG1 (neuregulin 1)
- NALF1 (NALCN channel auxiliary factor 1)
- LSAMP (limbic system associated membrane protein)
- VCL (vinculin)
- EXT1 (exostosin glycosyltransferase 1)
- PRKCA (protein kinase C alpha)
- PTPRD (protein tyrosine phosphatase receptor type D)
- IGF2 (insulin like growth factor 2)
- ACTG1 (actin gamma 1)
- THSD4 (thrombospondin type 1 domain containing 4)
- BCAS3 (BCAS3 microtubule associated cell migration factor)
- HSP90B1 (heat shock protein 90 beta family member 1)
- GREM2 (gremlin 2, DAN family BMP antagonist)
- CUX1 (cut like homeobox 1)
- ZNF804A (zinc finger protein 804A)
- PLAT (plasminogen activator, tissue type)
- COL4A5 (collagen type IV alpha 5 chain)
- BMPR2 (bone morphogenetic protein receptor type 2)
- CPED1 (cadherin like and PC-esterase domain containing 1)
- PTMA (prothymosin alpha)
- ZSWIM6 (zinc finger SWIM-type containing 6)
- BICD1 (BICD cargo adaptor 1)
- TPM1 (tropomyosin 1)
- TIMP3 (TIMP metallopeptidase inhibitor 3)
- TPM4 (tropomyosin 4)
- IMMP2L (inner mitochondrial membrane peptidase subunit 2)
- LPP (LIM domain containing preferred translocation partner in lipoma)
- EGR1 (early growth response 1)
- MSI2 (musashi RNA binding protein 2)
- SLIT2 (slit guidance ligand 2)
- RBMS3 (RNA binding motif single stranded interacting protein 3)
- TPT1 (tumor protein, translationally-controlled 1)
- LRFN5 (leucine rich repeat and fibronectin type III domain containing 5)
- AKAP12 (A-kinase anchoring protein 12)
- SYT1 (synaptotagmin 1)
- UNC5C (unc-5 netrin receptor C)
- ANTXR1 (ANTXR cell adhesion molecule 1)
- FRMD4A (FERM domain containing 4A)
- BPTF (bromodomain PHD finger transcription factor)
- VMP1 (vacuole membrane protein 1)
- IGFBP3 (insulin like growth factor binding protein 3)
- NREP (neuronal regeneration related protein)
- NPAS2 (neuronal PAS domain protein 2)
- MAML2 (mastermind like transcriptional coactivator 2)
- PLEKHA5 (pleckstrin homology domain containing A5)
- COL1A1 (collagen type I alpha 1 chain)
- CDH13 (cadherin 13)
- CRH (corticotropin releasing hormone)
- MCL1 (MCL1 apoptosis regulator, BCL2 family member)
- PACS1 (phosphofurin acidic cluster sorting protein 1)
- MAPK10 (mitogen-activated protein kinase 10)
- CADM2 (cell adhesion molecule 2)
- ST6GALNAC3 (ST6 N-acetylgalactosaminide alpha-2,6-sialyltransferase 3)
- LINGO2 (leucine rich repeat and Ig domain containing 2)
- RPL35A (ribosomal protein L35a)
- MACF1 (microtubule actin crosslinking factor 1)
- CNTN4 (contactin 4)
- CEMIP (cell migration inducing hyaluronidase 1)
- EFNA5 (ephrin A5)
- KLHL13 (kelch like family member 13)
- CCDC57 (coiled-coil domain containing 57)
- DLC1 (DLC1 Rho GTPase activating protein)
- COL4A6 (collagen type IV alpha 6 chain)
- RPL23 (ribosomal protein L23)
- DNM3 (dynamin 3)
- IER3 (immediate early response 3)
- PDLIM5 (PDZ and LIM domain 5)
- TCF12 (transcription factor 12)
- SP100 (SP100 nuclear body protein)
- PDZRN3 (PDZ domain containing ring finger 3)
- RPTOR (regulatory associated protein of MTOR complex 1)
- RPS24 (ribosomal protein S24)
- RNF213 (ring finger protein 213)
- HSPA5 (heat shock protein family A (Hsp70) member 5)
- PARD3 (par-3 family cell polarity regulator)
- RPLP1 (ribosomal protein lateral stalk subunit P1)
- ZBTB20 (zinc finger and BTB domain containing 20)
- VIM (vimentin)
- EGFR (epidermal growth factor receptor)
- HMGA2 (high mobility group AT-hook 2)
- TRIM24 (tripartite motif containing 24)
- SMURF2 (SMAD specific E3 ubiquitin protein ligase 2)
- ADAMTS1 (ADAM metallopeptidase with thrombospondin type 1 motif 1)
- HIP1 (huntingtin interacting protein 1)
- IGFBP5 (insulin like growth factor binding protein 5)
- ROBO2 (roundabout guidance receptor 2)
- ASH1L (ASH1 like histone lysine methyltransferase)
- COL4A2 (collagen type IV alpha 2 chain)
- MYO1E (myosin IE)
- FMN1 (formin 1)
- COL3A1 (collagen type III alpha 1 chain)
- RPS12 (ribosomal protein S12)
- KCTD16 (potassium channel tetramerization domain containing 16)
- GSE1 (Gse1 coiled-coil protein)
- B3GALT1 (beta-1,3-galactosyltransferase 1)
- SMYD3 (SET and MYND domain containing 3)
- SIK2 (salt inducible kinase 2)
- CALD1 (caldesmon 1)
- TRMT11 (tRNA methyltransferase 11)
- UBAP2 (ubiquitin associated protein 2)
